# CPC004 PC3 24H-rhamnetin-10.0

Organism: Homo sapiens
Source: Enrichr library LINCS L1000 Chem Pert
Set type: genes differentially expressed after treatment with a drug or compound
Resource: https://clue.io/

Up-regulated or higher (24):
- ARFRP1 (ARF related protein 1)
- ARID1A (AT-rich interaction domain 1A)
- ATP2B3 (ATPase plasma membrane Ca2+ transporting 3)
- BCL10 (BCL10 immune signaling adaptor)
- CALU (calumenin)
- CTBP2 (C-terminal binding protein 2)
- CUL9 (cullin 9)
- DTNA (dystrobrevin alpha)
- HAVCR1 (hepatitis A virus cellular receptor 1)
- IFNA2 (interferon alpha 2)
- IL17RC (interleukin 17 receptor C)
- ITGB6 (integrin subunit beta 6)
- LIMCH1 (LIM and calponin homology domains 1)
- MIS18A (MIS18 kinetochore protein A)
- NPEPL1 (aminopeptidase like 1)
- PKLR (pyruvate kinase L/R)
- PLEC (plectin)
- RARB (retinoic acid receptor beta)
- REEP4 (receptor accessory protein 4)
- RPA1 (replication protein A1)
- RREB1 (ras responsive element binding protein 1)
- ST3GAL6 (ST3 beta-galactoside alpha-2,3-sialyltransferase 6)
- WNT7A (Wnt family member 7A)
- WSB2 (WD repeat and SOCS box containing 2)

Down-regulated or lower (14):
- AKT3 (AKT serine/threonine kinase 3)
- ASAP2 (ArfGAP with SH3 domain, ankyrin repeat and PH domain 2)
- ATF4 (activating transcription factor 4)
- CARMIL1 (capping protein regulator and myosin 1 linker 1)
- CCDC33 (coiled-coil domain containing 33)
- CCDC40 (coiled-coil domain 40 molecular ruler complex subunit)
- CCL5 (C-C motif chemokine ligand 5)
- EHMT1 (euchromatic histone lysine methyltransferase 1)
- FNDC3A (fibronectin type III domain containing 3A)
- IKBKB (inhibitor of nuclear factor kappa B kinase subunit beta)
- KEAP1 (kelch like ECH associated protein 1)
- KYAT3 (kynurenine aminotransferase 3)
- TASOR (transcription activation suppressor)
- TBPL1 (TATA-box binding protein like 1)
